CRCGN016_MCF10A.WT.HP_24H:P08
Homo sapiens, Harmonizome dataset Carcinogenome Chemical Perturbation Carcinogenicity Signatures

o-toluidine.hcl 33.09 um perturbation at 24 h in MCF10A.WT.HP (Carcinogenome)

Set type: small molecule perturbation
Association: gene-small molecule perturbation associations by differential expression of gene following small molecule perturbation
Measurement: gene expression by L1000 assay

Increased expression (9):
- SPAG4 (sperm associated antigen 4)
- YTHDF1 (YTH N6-methyladenosine RNA binding protein F1)
- ARID5B (AT-rich interaction domain 5B)
- NFATC3 (nuclear factor of activated T cells 3)
- PPARG (peroxisome proliferator activated receptor gamma)
- RPP38 (ribonuclease P/MRP subunit p38)
- MARCO (macrophage receptor with collagenous structure)
- FRS2 (fibroblast growth factor receptor substrate 2)
- MKNK1 (MAPK interacting serine/threonine kinase 1)

Decreased expression (10):
TRAPPC3 DHRS7 TLCD3A CCNB1 BASP1 PSMB8 PSMB9 ABCF3 MT1X FBXO7
